FOSB
Homo sapiens, Harmonizome dataset CM4AI KOLF21J CRISPRi Gene Perturbation Atlas

FBJ murine osteosarcoma viral oncogene homolog B. The Fos gene family consists of 4 members: FOS, FOSB, FOSL1, and FOSL2. These genes encode leucine zipper proteins that can dimerize with proteins of the JUN family, thereby forming the transcription factor complex AP-1. As such, the FOS proteins have been implicated as regulators of cell proliferation, differentiation, and transformation. Alternatively spliced transcript variants encoding different isoforms have been found for this gene. [provided by RefSeq, Jul 2008] (NCBI Entrez Gene Database, 2354)

Set type: gene perturbation
Association: gene-gene perturbation associations by differential expression of gene A following perturbation of gene B
Measurement: gene expression by RNA-seq

Increased expression (239):
CSF1R, CD200R1, POTEJ, SCN10A, TMC8, LOC124905976, BCL2L15, TBXA2R, MFAP5, MS4A13, VSX2, KCNF1, FOXE3, LAIR1, R3HDML, ZPLD1, GSDMA, CELA2A, IL33, CD68, MAJIN, VWF, LGALS2, GBX2, FLACC1,
ATP10B, RFPL3, PECAM1, RSPO3, WNT3A, UMOD, NRAP, LRRC56, MTTP, SHCBP1L, ARHGAP36, HSD3B2, EPPIN, PNOC, GNRH2, SPAG6, KRTAP5-5, SGCA, BTBD19, TPH1, TRIM38, IRX5, GPD1, FOXG1, IL37,
STAP1, EPHB3, MUC20, MYO16, GALR3, NLRP5, ASGR2, SP6, RPEL1, STEAP4, MC2R, ST18, FAM3D, UNC93A, MCHR2, TYROBP, PNLIPRP1, ACER1, FRG2C, KRT86, SLC2A5, ASB5, PCDHGA9, SQOR, SPMAP2L,
FAM240A, INSYN1, RAMACL, CBY2, DNAI3, DIPK1C, CCN3, ANGPTL8, TSPAN8, SLC22A8, PTPRC, CAPN14, GPR75, DNAJC5G, PROKR1, IGFL2, HEATR9, CD19, TMEM176B, CLIP4, CALCA, CNGA3, LTA, ABCB11, GPR85,
PNPLA1, SLC12A3, BHLHA9, ZIC4, NR1I3, NXPH3, ITGAM, SLC6A17, CD53, IRGM, ZNF735, DRD2, ASTL, FSHR, SVOP, ERICH6B, OR11L1, KCNK9, BRDT, CLIC2, CDC20B, WNT7A, BTNL8, CRYBB2, ANKRD65,
ANTXRL, PRR35, MYLK2, RBBP8NL, KCNA5, ADAM18, SMPD1, TEX29, GCNT3, DMRTB1, MYH7B, SLC38A3, ITGA10, ARL13A, TF, DLX5, OTOP1, CHST5, SLC6A20, DND1, CCL27, TSPAN32, ERMN, NPAS4, DEFB134,
KRT14, GH2, SLC25A34, SPRN, POTEF, ZMYND10, CALML6, NUTM2A, IL12A, PATE2, ITPKA, TBPL2, FNDC1, A3GALT2, FOXP3, SYTL4, GRAPL, TRPM8, APBB1IP, NGFR, CD70, CTF1, DCLK2, RAP1GAP2, APOE,
NEBL, ACTC1, PGLYRP1, CAMKMT, SMCO4, COX7A2L, SCIMP, PEBP4, EXD1, SGPP2, VPS13A, STOML2, AOAH, SH3BGRL2, NUS1, MT1F, TOP2B, TMEM67, GTF3C1, ZNF367, POGLUT2, MYO7A, TCF25, ADAT1, SLC52A1,
TOMM20L, PARP15, NPIPB11, FAM9B, SOST, ALX3, TEAD1, KIDINS220, GNAI3, ELOVL6, GPR19, MVB12B, MRPL48, ZBTB47, CHD9, KLRG1, KDELR1, FAM117A, STMN2, GNL3L, RAD21, TNFAIP2, TOX3, PI4KB, ZNF415,
BCL3, XPO5, CTHRC1, CCR10, TRMT10B, SLC17A9, EFNA4, ZBTB40, DOT1L, DCAF13, ACADSB, PANK1, ECHS1, MTX1

Decreased expression (119):
PLAC8, TOGARAM2, CDC42EP4, VSTM5, VN1R1, CACNB4, NXPH4, NYAP1, ZNF593OS, LIX1, FLT3LG, SLC11A1, RUFY4, BTLA, TMEM132D, FOXP2, CD300A, DIO1, POPDC2, CYP7B1, ACKR3, ARHGEF38, KCTD21, TMEM238L, DDC,
C2orf72, PFN4, ZNF524, DAW1, MGAM, FMO3, PLCZ1, OR2AT4, GRIN3A, NTN5, WNT9B, C4orf50, RAB36, LY6H, DENND3, TEX22, NAGLU, FCGBP, DBR1, CDCA5, ARMC5, GAR1, FNBP1L, IL1RAPL1, GAS1,
FOXL2, C3orf49, CYP4X1, MYRF, SIRT2, TRIM58, MRRF, CDYL, ZNF732, CHD7, LYSMD3, CD2BP2, MRPL38, ZNF248, STARD13, GK, RPIA, FAM50B, LYPD1, PPFIA3, CCT6A, APCDD1, KCTD4, SIX3, KIF21B,
JARID2, ATRN, ACBD3, LGALS3BP, SH3BP2, ZMYM4, ZBTB32, ZNF649, TRIM16, PSTPIP2, CCNB1IP1, WWC1, SPATA18, IGIP, HNRNPAB, TOX2, INTS7, JMJD8, PMPCB, PARP1, COLEC11, GPATCH2L, DYRK1B, MORN2, SMARCC2,
PMAIP1, PRPF4, COX19, RTN4, LRTM1, POLG, ANKRD29, PARM1, SLC10A7, CAAP1, C11orf58, PLA2G3, SGCD, MYO3B, SLC6A15, PTPRR, ANKFY1, C1GALT1C1, INPP5E
